# Vocal Fold Mimics Smoke GSE135548 1

Organism: Homo sapiens
Source: Enrichr library RNAseq Automatic GEO Signatures Human
Set type: genes differentially expressed between conditions of a GEO RNA-seq study

Up-regulated or higher (250):
ABHD17C, AC011330.5, AC023283.1, AC097374.2, ADAM15, ADCY9, ADH7, ADRB2, AHNAK2, AK3, AL513412.1, AL592183.1, ALDH4A1, ANO10, ANXA8, ANXA8L1, APOL1, AQP3, ARHGAP25, ARHGEF5, ASS1, ATP5F1E, BAG1, BCAM, BICDL1,
BLCAP, BLVRB, BTBD10, CA2, CALML3, CARD6, CASZ1, CAT, CAV2, CCL28, CD109, CD86, CDH3, CELSR1, CFAP251, CH507-42P11.8, CHMP3, CLCA1, CLCA2, CLDN1, CMIP, CNOT12, COL17A1, COMT, CORO2A,
CREG1, CTDSPL, CTSD, CYTH1, DAB2IP, DDR1, DDRGK1, DEF6, DGKA, DHRS7, DIAPH1, DNAJB1, DNAJB2, DNAJC5, DSC3, DST, DTX2, DUSP7, EHBP1, EHF, ERN1, ETHE1, ETS2, EVPLL, FBXW4,
FGFR3, FHIP1A, FKBP9, FOLR3, FOSL2, FRG2HP, FST, FYB1, GALNT18, GALNT5, GCLC, GSTT1, HAS3, HDAC11, HLA-A, HLA-F, HOXA1, HOXA7, HSPA1B, HSPB1, HTATIP2, IFI27L2, IFNWP19, IGSF3, IL20RB,
IL6R, ITM2B, ITPK1, ITPKC, ITPR3, KANK1, KCNJ15, KCNK6, KCTD1, KDM7A, KIF13A, KLF5, KLHL21, KRT17, KRT17P3, KRT31, KRT5, KYNU, LACC1, LAMA3, LAMB3, LAMC2, LANCL3, LIMK2, LINC02693,
LNX2, LPAR5, MAF, MAP3K13, MAP3K7CL, MARVELD2, MAST4, MET, MFSD6, MICALL1, MOCOS, MON1B, MR1, MST1R, MT1E, MT1X, MT2A, MYD88, MYO1E, MYO5A, N4BP1, NAMPT, NECTIN1, NHERF1, NHLH2,
NIPAL3, NLRP1, NPC1, NR1D1, NUDT16, NUPR1, PDCD4, PDZD2, PEF1, PGAP4, PIP4K2C, PITPNM3, PLD2, PLEK2, PLEKHF2, PLP2, PORCN, PPIC, PRNP, PTCHD3P1, PTPN3, PXMP4, QNG1, RAB11FIP5, RAB7B,
RABGAP1L, RAP1GAP2, RASSF6, RCAN3, RETSAT, RGS12, RNF19A, RP11-163O19.8, RP11-295K3.1, RPL23AP53, S100A10, S100A2, S100A6, SAA1, SAA2, SACK1F, SACK1H, SAT1, SDC1, SDC4, SEC14L2, SEMA3F, SERINC2, SERPINB5, SGMS2,
SIPA1L1, SLC15A4, SLC31A2, SLC4A11, SLCO3A1, SMIM10L2A, SNX33, SOWAHC, SPCS2P4, SQOR, SSH3, ST6GALNAC2, STARD5, STOM, STXBP2, TAX1BP3, TBC1D2, THRB, TM7SF3, TMBIM1, TMEM63B, TMIE, TNFAIP3, TNIP1, TOB1,
TP63, TPBG, TPRG1L, TRIM4, TSPYL5, TTC7A, TUBA4A, UBAP1, UST, VANGL1, VDR, WDR47, XG, ZBED10P, ZBTB4, ZBTB7A, ZC3H12A, ZNF385A, ZNF502, ZNF528, ZNF559, ZNF562, ZNF595, ZNF717, ZSCAN31

Down-regulated or lower (250):
ABCC6P1, ACSS3, ACTA2, ADAM23, ADAMTS10, ADAMTS12, ADGRA2, AHSA2P, AIFM1, ALG13, ALX1, AMPD2, AMT, ANKRD18A, AP000769.1, ASF1B, ASMTL, ATAT1, ATP8A1, AURKA, BEX4, BGN, BIN1, BLM, BUB1B,
C18orf54, CAND2, CAPRIN2, CCDC14, CCNB1, CCNL2, CDC20, CDC25A, CDC45, CDCA3, CDCA7, CENPF, CHN1, CHRDL1, CHRFAM7A, CLCN5, CNTN6, COL13A1, COL3A1, COL4A1, COL5A1, COLEC12, CPT1B, CPXM1, CRACD,
CREB3L1, CSDC2, CTC-575D19.1, DASS-161H22.6, DDAH1, DDIAS, DENND2A, DIAPH3, DIP2C, DMD, DNMT3B, DOCK10, DPY19L2P1, DTL, DTNA, DZIP1L, EBI3, ENO2, ENO3, ENPEP, FAM13C, FANCA, FAR2P2, FGFR1, FHL3,
FILIP1, FKBP10, FLNC, FNBP4, FOXP1, FTCD, FUCA2, FXYD6, GABBR1, GAL3ST3, GALM, GALNT16, GDF6, GINS2, GINS4, GJC1, GLI1, GNG2, GOLGA8A, GOLGA8B, GPC3, GPC4, GPSM3, GRIPAP1, GRK5,
GTSE1, GYG2, HASPIN, HBD, HERC2P9, HEYL, HFM1, HJURP, HMGA2, HNMT, HTRA3, HUNK, IGDCC3, IGF2BP1, INPPL1, ITGA11, ITGA9, ITM2C, JCAD, KIF18B, KIFC1, LENG8, LIN28B, LMNB1, LOXL2,
LRCH2, LRRC17, LRRC32, LRRN1, LSAMP, LTBP1, MAB21L2, MAGEL2, MAP1LC3C, MAP7D3, MCM10, MCM5, MCM6, MDK, MEST, MRC2, MYBL2, MYL4, NAA40, NAV3, NCALD, NEK6, NES, NID2, NPTX2,
NR1H3, NR2C1, NUDT4, ODF2L, OLFML2B, PABPC5, PALM3, PDE3A, PDGFRB, PI4KAP2, PIANP, PIK3CG, PKMYT1, PLAGL1, PLK1, PLP1, PNN, POLQ, POTEE, POU3F3, PRDX4, PRKAR2B, PSPHP1, PTPRN, PTPRS,
PXDN, PYROXD2, RAB15, RAD54L, RARRES2, RASL10B, RBM25, RBMX, RBPMS2, RCN1, RCOR2, RGL3, RNASEH1P1, RNASEH1P2, RND2, RNF144A, RP11-195E2.1, RP11-277E18.2, RP11-411B10.8, RP11-552E4.3, RUNX2, SALL1, SCUBE3, SDK1, SEMA4G,
SEPTIN11, SFMBT2, SHC3, SIRAL2, SIX3, SLC2A3, SLC38A6, SLC4A4, SLC5A12, SLC8A1, SMS, SNAI1, SPAG5, SPRY1, SPSB4, SPX, SSTR3, SSXP10, ST6GALNAC3, STC1, STMN2, STX1B, SUSD5, SYNM, TAC1,
TACC3, TEX15, TLCD4, TLR4, TMEM200C, TMEM35A, TPX2, TRIP13, TRO, TTLL7, TTYH2, TUBA1B, UBASH3B, UBE2C, UHRF1, ULK4P3, USP11, VAMP1, VAT1L, XPNPEP2, XRCC2, ZFPM2, ZNF512, ZNF519, ZNF660

Study: GSE135548
